CPC012 VCAP 24H-ossk 645683-10.0
Homo sapiens, Enrichr library LINCS L1000 Chem Pert

Set type: genes differentially expressed after treatment with a drug or compound
Resource: https://clue.io/

Up-regulated or higher (16):
- FOXF1 (forkhead box F1)
- RASGRF1 (Ras protein specific guanine nucleotide releasing factor 1)
- BHMT2 (betaine--homocysteine S-methyltransferase 2)
- NFIB (nuclear factor I B)
- RBMS1 (RNA binding motif single stranded interacting protein 1)
- CREBBP (CREB binding lysine acetyltransferase)
- DHX29 (DExH-box helicase 29)
- SYNGR3 (synaptogyrin 3)
- CANT1 (calcium activated nucleotidase 1)
- ACVR1 (activin A receptor type 1)
- TANC2 (tetratricopeptide repeat, ankyrin repeat and coiled-coil containing 2)
- DNAH17 (dynein axonemal heavy chain 17)
- APBA1 (amyloid beta precursor protein binding family A member 1)
- EI24 (EI24 autophagy associated transmembrane protein)
- BBS10 (Bardet-Biedl syndrome 10)
- ALOX5AP (arachidonate 5-lipoxygenase activating protein)

Down-regulated or lower (21):
ADAMTS9, ASGR2, ASS1, BCKDHB, BLK, BRCA2, CDK10, CES3, COA1, DUSP3, ECEL1, KIFBP, LAGE3, LSR, MYL9, OXA1L, OXCT1, PSME2, SPTAN1, TIMM17B, ZC2HC1C
